Bromisovalum-250 mg/kg in Corn Oil-Rat-Liver-3d
Rattus norvegicus, Enrichr library DrugMatrix

Set type: genes differentially expressed in rat or human cells and tissues after a compound
Resource: https://ntp.niehs.nih.gov/drugmatrix/

Up-regulated or higher (312):
Il6r, Cltc, Slc3a2, Nipsnap3a, Il1rap, Psme1, Rack1, Rpl12, Sds, Myh9, Cycs, Hspa8, Srxn1, Pnp, Tmem205, Mrfap1, Spcs3, Tob2, Pitrm1, Pdcd6ip, Acy1, Crot, Snx5, Pck1, Akr7a3,
Sar1b, Ubl3, Cyp2c6, Rbbp7, Itpa, Laptm4b, Rpl10a, Clk4, Tgfbr1, Ugt2b15, Tmem14c, HSD3B, Rps17, Pgk1, Atp2b1, Fdft1, Acadm, Polg2, RGD1563521, Cavin3, Ltap1, Enpp2, Decr1, Ptcd3, Cox7b,
Cyp2e1, Rpl39, Acaa1b, Glod5, Cd14, Cidea, Mapk6, Ube2g2, Ivns1abp, Rab5if, Hspb8, Cept1, Lrpprc, Bag3, Bola1, Mvd, Ece1, Btg2, Acsl4, Sccpdh, Cyp3a18, Pcbp1, Rdh16, Rapgef5, Mtarc2,
Nit2, Abcb11, UGT1A6, Nsdhl, Eef2, Fbxw5, Plpbp, Pnpla2, Ldhal1, Acss2, Gdf15, Acad8, Nr1h4, Ubqln1, Tmem97, Rps3a, Slc10a1, Baiap2, Dpys, Adss2, Atp5mc2, Atf3, Reep6, Hmgcr, Fos,
Ap2m1, Minpp1, Selenof, Popdc2, Urod, Hprt1, Mrpl9, Emc3, Txn1, Rpp14, Hsd17b2, Acaa2, Tcp1, Cars1, Gsr, Nnt, Acsl3, Gfm1, Ggh, Sephs2, Rps15, Sod2, Creg1, Retreg1, Rbm10,
Eif4a1, Gckr, Mrps23, Kgd4, Zfp260, Slc19a2, Pcca, Use1, Slc25a25, Cdc50a, Ifrd1, Klf9, Spp2, Stat3, Psma5, Cpt2, Mdh2, Cd63, Tbce, Cdv3l1, Osbpl9, Apoo, Calm2, Sdcbp, Nherf1,
Azgp1, Cyb5a, Rsl1d1, Hmox1, Nudt4, Cyp51, Nupr1, Atp1b1, Mst1, Ephx1, Cyp7a1, Sec11a, Nqo1, Coq3, Mrps33, Enc1, Eif2s1, Psmb7, RGD1564906, Gdi2, Abcb6, Gars1, Selenbp1, Pfkfb1, Hmga2,
Pdlim1, Rps19, Gsta2, Usp14, Zfx, Rheb, Hacl1, Rpl10, Rpl6, Rbm39, Ppp2ca, Tmed9, Gstp1, Afg3l2, Bri3, Insig2, Pgam1, Ndel1, Haao, Cmbl, Tmed2, Ttn, Tsku, Aox1, Ppp1cb,
Pgrmc1, Klf6, Uso1, Hypk, Acat1, Ufsp2, Hadh, Cldn3, Rbm8a, Pmpca, Tacr1, Hadhb, Timm8a1, Mrpl28, Rexo2, Prodh2, Mif, Pgcka1, Npm1, Vtn, Acadvl, Eif5, Ube2b, Gclm, Tfrc,
Zfp36, Tmpo, Pkp2, Maob, Vmp1, Apoc1, Cyp3a23-3a1, Gclc, RGD1561181, Rnf128, Nudt7, Vdac3, Ldha, Canx, Cisd1, Ethe1, Psat1, Msmo1, Hspe1, Cebpd, Gbe1, Hmgn1, Uox, Slc22a18, Atp6ap2,
Rnf139, Marchf6, Nipsnap1, Hp, Mbl1, Akr1c14, Pbld1, Cxcl1, Cpt1a, Ndufa5, Glyatl2, Serpina10, Trak2, Dstn, Me1, Prdx1, Uqcrc2, Gstt3, Irak1, Ca3, Dpp4, Sc5d, Gstm1, Gsta3, Tmed7, Diaph1,
Pxmp4, C1qbp, Akr1a1, Akr1d1, Orm1, Adora3, Ctsl, Apoa5, Rbis, Mfsd2a, Cops4, Rpsa, Zfp354a, Tmem116, Herpud1, Pah, Trappc13, Psmc2, Cstb, Srsf11, Mrpl16, Serp1, Nme1, Acox1, Ahcy,
Dsp, Ugdh, Ppp1r3c, Aldh3a2, Stradb, Rab11a, Slc38a2, Lamp2, Hmgcs1, Slc25a33, Stt3b

Down-regulated or lower (288):
Dab2ip, Acox2, LOC100910973, Rnf130, Id3, C1qa, Zfp36l1, Ctsc, Rnf5, Col18a1, C1qc, Alb, Pecr, Cpb2, Igfbp3, Bsg, Aldh6a1, Manba, Cox5a, RT1-Da, Cops9, LOC498277, Foxa2, Dnpep, Hibadh,
Zc3h15-ps3, Anapc5, Dcxr, Sdhb, C4bpb, C3, Urah, Klc4, Fads2, Cyp2a2, Pabir1, Dmgdh, Fabp1, C18h18orf32, Cpq, Abcc6, Fabp7, Park7, F10, Abhd14b, G0s2, Mrps5, Srd5a1, Lrp1, Dram2,
Dio1, C5l1, Swi5, Atp5mc1, Tsc22d1, Ttc13, Clcn1, Plg, Pts, Ghdc, Fads1, Katnbl1, Agpat2, Tmem150a, Lipc, Apoa2, Aif1, Esd, Ndufb11, Ssna1, Atp6v0b, Sert1, Etfb, Fth1, Phlda3,
Itm2c, Rrp7a, Ccl6, Mgst1, Uqcc2, Echdc2, Plac8, Arhgef19, Klkb1, Cdh1, Coq9, Adi1, Atp5mc3, Atp5f1d, Isca2, Tmbim6, Masp2, Polr2i, Otc, Nlgn2, Snw1, Cp, Ctbp1, Slc25a30, Sult2a1,
Apcs, Itih4, Akap4, Map2k5, Kynu, Apoe, Macrod1, Ubl4a, Oas1k, Serpina3m, Carhsp1, Prkd3, Apoa1, Thada, Nme3, Serpina3c, Mrps25, Cxcl12, Bckdhb, Tbca, Pgap6, Pdia3, Ndufb5, Stac3, Rps6,
Glul, Psma4, Atp5mf, Creld2, Comt, Mpc1, Acadl, Fmo5, Acsl1, Prph, Pon2, Cbs, Gabarap, Rida, Pemt, Gamt, Pttg1ip, Proc, Hhex, Hal, Gc, Irf1, Ibsp, Tmem176a, Mtarc1,
Dhtkd1, Osgin1, Dynlt3, Anpep, Rnase4, Slpi, Eef1b2, Pklr, Tnfrsf9, Rfk, C1qb, Dhrs1, Adhfe1, Cdo1, Atp5f1c, Icam1, Manf, Ppdpf, Rarres2, Serf2, Rpl35a, Pnrc1, Gne, Fgb, Ndufs2,
Serpind1, Dapk1, Tram1, Pdia4, Banf1, Kdelr1, Psmb9, Psmb4, Rnf19a, Msrb1, Ftcd, St3gal6, Atp5f1a, Sdhd, Rnf114, Eef1g, Micos10, Lamtor4, Sod1, Cd74, Mag, Pxmp2, C4bpa, Rnls, Slc34a2,
Hao2, Tpsb2, Atp5po, Hoga1, Cyp2c11, Lage3, Rpl32, Agl, Hsbp1, Ctdsp1, Fcna, Cyp4f6, Inhbe, Hrg, Cxxc5, Cpn1, Selenop, Dhrs3, Trap1, Gk, Smad5, C9, LOC120101643, Ang, Serpina3n,
Rpl18, Smpd1, Slc38a3, Cdc42, Nubp1, Mal2, Sparc, Inpp5d, Reln, Tpt1, Cd302, Tm4sf4, Plau, Itih3, Npc2, Fbp1, Hsd17b10, Mpp1, Fmo1, Eci3, Cideb, Asic3, Cyp1a2, Ninj1, Hacd2,
Mpnd, Csrp1, Cmc1, Ndufs7, Gadd45gip1, Fbxo9, Cfi, Furin, Nrep, Hsd17b6, Mrps24, Stard10, Chst10, Ddc, Tmem256, Retsat, Rcl1, Rpl23, Dgat2, C1h19orf12, Grhpr, Tyrobp, Mesd, Mcrip2, Tln2,
Clpx, Psmg1, Wfdc2, Nit1, Nfe2l2, Uqcrh, Kank1, Amfr, Fetub, Serping1, Lcat, Vps51, Gnmt
